Organism: Homo sapiens
Source: Enrichr library RNAseq Automatic GEO Signatures Human
Set type: genes differentially expressed between conditions of a GEO RNA-seq study

Up-regulated or higher (250):
ABCA3, ABCC1, AC002398.9, AC007192.4, AC009133.22, ACTMAP, ADAMTS14, ADAMTS15, ADAT3, ADCY7, ADGRA2, ADGRG1, AGRN, AHDC1, AHNAK2, ALX4, AMD1P4, AMPD2, ANGEL1, ANKRD23, APCDD1, ARHGAP24, ARHGAP39, ARHGEF16, ARHGEF40,
ARHGEF6, ARID1A, ASB13, ASS1, ATG2A, ATG9A, ATP8B2, ATP9A, BAIAP2, BBS2, BCL9L, BCORL1, BEND3P3, BRD4, BUB1B-PAK6, CAPN5, CASTOR1, CDH13, CELSR2, CELSR3, CH17-264B6.4, CHURC1-FNTB, CICP14, CLTCL1, CMIP,
CNOT12, COL5A1, COL6A3, CORO7, CRISPLD2, CTC-360G5.8, CTC-429P9.4, DBNDD2, DDIT4, DIP2C, DNAH1, DNM1P51, DYRK1B, ELFN2, FASN, FBLIM1, FLNA, FMNL3, FN1, FSTL3, GCDH, GDF1, GDNF, GDPD1, GLB1,
GLIS2, GNG7, GRB10, GTF2IP13, GTF2IRD1, GXYLT2, H2AC19, H6PD, HCN1, HDAC4, HDAC6, HECTD4, HSPG2, IGF2R, IL4R, INTS15, IRF2BPL, IRS1, ITGA3, ITPKB, ITPR3, JMJD7, KANK2, KIAA0319, KIF21B,
KIF26B, KMT2B, KMT2D, KRT81, LAMA5, LRP1, LRRC4B, LTBP1, MAGEA2B, MAMLD1, MAN2B2, MAP3K12, MARK4, MAST3, MEF2D, MEGF8, MEX3A, MKNK2, MLXIP, MMP14, MMP2, MORC2, MRTFA, MYH9, MYLK,
NAV1, NCOR2, NEO1, NID1, NOMO1, NOTCH1, NOVA2, NPTXR, NR1D1, OLFML2A, ORAI3, PADI3, PARVB, PAX7, PDGFA, PECAM1, PEX11B, PHLDB1, PHYH, PIANP, PIK3C2B, PITPNC1, PKD1, PKP3, PLA2G15,
PLAU, PLEC, PLEKHA6, PLEKHG2, PLEKHG4, PLEKHM1, PLXNA2, POLR2A, PPL, PPP2R5D, PROB1, PRR12, PRR18, PRRC2A, PRRC2B, PRX, PTPN14, PTPN18, PTPRF, QSOX1, R3HDM2, RAB43, RARA, RASA4B, RERE,
RHOD, RINL, RNF187, RNF213, ROM1, RP11-212D19.4, RP11-274B21.3, RP11-411B10.4, RP11-514P8.6, RP11-613M10.8, RP11-763B22.3, RPS6KA1, SCD, SCN1B, SELENON, SEMA3B, SEMA3F, SERPINE2, SERTAD4, SH3BP2, SH3PXD2B, SHANK1, SHROOM2, SLC2A12, SLC44A2,
SLIT3, SMG1P1, SORL1, SOX13, SPAG4, SPDYE11, SPDYE9, SRCAP, SRRM2, STEAP3, SYNGAP1, SYNPO, SZT2, TBC1D16, TENM4, TEP1, TINAGL1, TKFC, TLE3, TLN1, TMEM102, TMEM184B, TMEM63B, TMEM86A, TNC,
TPCN1, TRIM45, TRRAP, TSC22D2, TSC22D3, TSNAX-DISC1, TTC28, TTC7A, UBR4, VPS9D1, WAS, WHRN, XPNPEP3, XXBAC-BPG246D15.9, YAP1, ZACN, ZFP36L1, ZFYVE28, ZMIZ1, ZNF213, ZNF469, ZNF543, ZNF71, ZNF746, ZSWIM4

Down-regulated or lower (250):
HLTF, ATRX, TASOR, LCA5, CENPF, SUCO, OSBPL8, PHIP, DCP2, IL6ST, SMARCAD1, NIN, MANEA, DLGAP5, TOPBP1, SMC3, SPDL1, MYBL1, KIF5B, RANBP2, FAM133B, CCAR1, UACA, RECQL, ATP11C,
IFT80, SGO2, DMXL1, CEP55, UBA6, SAMD9, RBM25, CPAP, PKN2, CCDC34, PTAR1, ZHX1, RO60, USP53, ATR, HIF1A, SSB, TTK, STAG2, MAP9, HECTD2, KITLG, SLF1, CLOCK, SETX,
ZFYVE16, PNISR, KNTC1, FAM171B, KTN1, CUL5, EIF5B, ANLN, ZNF100, PRPF40A, GLIPR1, XRN1, NDC80, PSIP1, FAR1, TOP2B, LYSMD3, ROCK1, XRCC2, RB1CC1, CWC22, PRP4K, ZNF614, ZNF644, TOP2A,
PCM1, CEP295, PIK3C2A, CRYBG3, BAZ1A, TTC14, SMC4, LIG4, ZNF300, SPECC1L-ADORA2A, TAF1D, NCAPG, U2SURP, SPAG17, HSP90AA1, ATP2B1, USP34, ZDHHC21, LMBRD2, SMC2, ASPM, CCDC82, ZNF148, FAM111B, TTC3,
PPP1R12A, AHCTF1, RIF1, OXR1, SAMD9L, ZNF638, SASS6, ATM, CASP8AP2, ARL13B, ZC3H13, RPGRIP1L, ZNF12, IQGAP2, DDX60, PNN, ZNF654, ARID4A, ALCAM, PHF3, SRSF11, ATAD2, NSRP1, GEN1, VPS13C,
UPF2, SEMA3A, OPA1, KIF11, ZNF292, LARP4, DEK, LUC7L3, SKIC3, SEC62, DNAJB14, CCP110, USP8, MBNL3, PCF11, NEMF, MKLN1, CCDC88A, RLF, SMCHD1, TPR, MPHOSPH9, TCF4, CCPG1, NOP58,
UFL1, SCAF11, TTLL7, RBAK, CLIP1, KIF20B, KRR1, ARID4B, LRRC58, NKTR, MBNL1, CACNA2D1, ERBIN, NPAT, CCDC14, RSF1, LTN1, BRCA1, BRCC3, TMTC3, USO1, DIAPH3, JMJD1C, CD2AP, ZFC3H1,
VPS50, KIF21A, TMF1, ITGA1, MYSM1, THAP5, ZEB1, CPLANE1, BTBD8, LIN9, PPIG, TMEM106B, DNAJC13, KIF14, CHD1, MOB1B, GULP1, POLK, RFC1, DBF4, UTRN, RICTOR, PPIP5K2, PUM3, CEP350,
DMXL2, AGGF1, MOSPD2, TAX1BP1, SLK, SLC25A36, ZNF678, SUZ12, CEP135, SLC7A11, VPS13A, USP15, TRPM7, FER, BAZ2B, ZDBF2, UPF3B, SREK1, PIK3CA, NIPBL, BCLAF1, PMS1, SSX2IP, CHD9, EXOC5,
CEBPZ, CEP170, WASHC4, NAA15, BBX, CHM, IBTK, ECT2, SMC6, CKAP2L, THOC2, CENPC, DEPDC1, BRIP1, LRCH2, DZIP3, UBLCP1, HMMR, ZBTB41, HAUS6, RAD50, ARHGAP5, BLTP1, ITGB8, CUL4B

Set: Yap1 U251 Stably App GSE100891 2
Study: GSE100891
